Organism: Homo sapiens
Source: Harmonizome dataset Carcinogenome Chemical Perturbation Carcinogenicity Signatures
Set type: small molecule perturbation
Association: gene-small molecule perturbation associations by differential expression of gene following small molecule perturbation
Measurement: gene expression by L1000 assay

Increased expression (11):
ABHD6, HYOU1, WFS1, CASP2, GATA3, IGHMBP2, HBA1, YTHDF1, SPDEF, CHEK1, ZNF587

Decreased expression (22):
RNF167, DNM1L, HMGCS1, TLE1, C2CD5, FOS, MSMO1, CAB39, MED21, CREB1, KRT14, BASP1, BID, YARS2, CAPRIN2, CCNA1, TUBA4A, TRAPPC3, EFHD2, PPP2R3C, DUSP5, CDH15

Gene set: CRCGN017_MCF10A.TP53.M_24H:L09
acrylonitrile 12.7 um perturbation at 24 h in MCF10A.TP53.M (Carcinogenome)
